Signature: LENALIDOMIDE
Species: Homo sapiens
Database: PTMsigDB
Category: sites that change under a drug in P100 assays

Proteins with sites that go up (95):
- ACAP2 (ArfGAP with coiled-coil, ankyrin repeat and PH domains 2): S521 up
- AHNAK2 (AHNAK nucleoprotein 2): S4962 up
- ALS2 (alsin Rho guanine nucleotide exchange factor ALS2): S1335 up
- ARFIP1 (ARF interacting protein 1): S132 up
- ARHGAP35 (Rho GTPase activating protein 35): S1179 up
- ARHGEF12 (Rho guanine nucleotide exchange factor 12): T736 up
- ARID5B (AT-rich interaction domain 5B): S1002 up
- BAG3 (BAG cochaperone 3): S386 up
- BCLAF3 (BCLAF1 and THRAP3 family member 3): S15 up
- BOD1L1 (biorientation of chromosomes in cell division 1 like 1): S1462 up
- C9orf78 (chromosome 9 open reading frame 78): T253 up
- CAP1 (cyclase associated actin cytoskeleton regulatory protein 1): S308 up
- CDK1 (cyclin dependent kinase 1): Y15 up
- CDK11B (cyclin dependent kinase 11B): S713 up
- CDK17 (cyclin dependent kinase 17): S180 up
- CPD (carboxypeptidase D): T1370 up
- CRACDL (CRACD like): T837 up
- CSNK2B (casein kinase 2 beta): S209 up
- CTNNB1 (catenin beta 1): S552 up
- DDX46 (DEAD-box helicase 46): S804 up
- DENND1A (DENN domain containing 1A): S523 up
- DPYSL2 (dihydropyrimidinase like 2): T509 up
- EIF4ENIF1 (eukaryotic translation initiation factor 4E nuclear import factor 1): S587 up
- GEMIN7 (gem nuclear organelle associated protein 7): T3 up
- HASPIN (histone H3 associated protein kinase): S147 up
- HDAC7 (histone deacetylase 7): S181 up
- HOMEZ (homeobox and leucine zipper encoding): T451 up
- HSF1 (heat shock transcription factor 1): S363 up
- IBTK (inhibitor of Bruton tyrosine kinase): S1045 up
- IGF2BP2 (insulin like growth factor 2 mRNA binding protein 2): S164 up
- IQGAP3 (IQ motif containing GTPase activating protein 3): S1424 up
- KHDRBS1 (KH RNA binding domain containing, signal transduction associated 1): S20 up
- KIAA0232 (KIAA0232): S1103 up
- KIAA1217 (KIAA1217): S357 up
- KLC4 (kinesin light chain 4): S554 up
- LIN54 (lin-54 DREAM MuvB core complex component): S310 up
- LMNA (lamin A/C): S22 up; S277 up; S392 up
- MAP1B (microtubule associated protein 1B): S1793 up
- MAP7D1 (MAP7 domain containing 1): S113 up
- MAPK3 (mitogen-activated protein kinase 3): Y204 up
- MARCKSL1 (MARCKS like 1): T85 up
- MIS18BP1 (MIS18 binding protein 1): S690 up
- MISP (mitotic spindle positioning): S394 up
- MLLT1 (MLLT1 super elongation complex subunit): S292 up
- MPRIP (myosin phosphatase Rho interacting protein): T542 up
- MTFR1L (mitochondrial fission regulator 1 like): S238 up
- MTSS2 (MTSS I-BAR domain containing 2): S274 up
- MTUS1 (microtubule associated scaffold protein 1): S1245 up
- NCOA2 (nuclear receptor coactivator 2): S771 up
- NOLC1 (nucleolar and coiled-body phosphoprotein 1): S698 up
- NUMA1 (nuclear mitotic apparatus protein 1): S1225 up
- NUP107 (nucleoporin 107): S86 up
- NUP214 (nucleoporin 214): S1023 up
- PDE8A (phosphodiesterase 8A): S457 up
- PDLIM7 (PDZ and LIM domain 7): T251 up
- PEA15 (proliferation and apoptosis adaptor protein 15): S116 up
- PFKFB2 (6-phosphofructo-2-kinase/fructose-2,6-biphosphatase 2): S483 up
- PHACTR4 (phosphatase and actin regulator 4): S464 up
- PLCH1 (phospholipase C eta 1): S1307 up
- PLEC (plectin): S4382 up
- PLEKHA5 (pleckstrin homology domain containing A5): S855 up
- POLA1 (DNA polymerase alpha 1, catalytic subunit): S186 up
- POLR1G (RNA polymerase I subunit G): S172 up
- PPIG (peptidylprolyl isomerase G): S356 up
- PRP4K (pre-mRNA processing factor kinase PRP4K): Y849 up
- PSMC1 (proteasome 26S subunit, ATPase 1): T53 up
- PTPN1 (protein tyrosine phosphatase non-receptor type 1): S118 up
- RPL23A (ribosomal protein L23a): T42 up
- RPLP1 (ribosomal protein lateral stalk subunit P1): S101 up; S104 up
- RPLP2 (ribosomal protein lateral stalk subunit P2): S102 up
- RPS3 (ribosomal protein S3): T220 up
- RSL1D1 (ribosomal L1 domain containing 1): S361 up
- SAMD4B (sterile alpha motif domain containing 4B): S592 up
- SLC12A2 (solute carrier family 12 member 2): S994 up
- SMARCA5 (SNF2 related chromatin remodeling ATPase 5): S116 up
- SMC5 (structural maintenance of chromosomes 5): S12 up
- SPHK2 (sphingosine kinase 2): S387 up
- SRCAP (Snf2 related CREBBP activator protein): S1859 up
- SUGP1 (SURP and G-patch domain containing 1): S485 up
- TASOR (transcription activation suppressor): T921 up
- TBC1D1 (TBC1 domain family member 1): S627 up
- TBC1D22A (TBC1 domain family member 22A): T51 up
- TBX18 (T-box transcription factor 18): S8 up
- TFPT (TCF3 fusion partner): S249 up
- TJP2 (tight junction protein 2): S702 up
- TLE1 (TLE family member 1, transcriptional corepressor): S286 up
- TNIP1 (TNFAIP3 interacting protein 1): S266 up
- TOP2A (DNA topoisomerase II alpha): S4 up
- TP53BP1 (tumor protein p53 binding protein 1): S525 up
- USP42 (ubiquitin specific peptidase 42): S75 up
- YTHDC1 (YTH N6-methyladenosine RNA binding protein C1): S424 up
- YTHDC2 (YTH N6-methyladenosine RNA binding protein C2): S1221 up
- ZC3H18 (zinc finger CCCH-type containing 18): S868 up
- ZNF638 (zinc finger protein 638): T1851 up
- ZNF740 (zinc finger protein 740): S44 up

Proteins with sites that go down (70):
- NCAM1 (neural cell adhesion molecule 1): S784 down
- PRRC2A (proline rich coiled-coil 2A): S1014 down; S808 down
- HNRNPM (heterogeneous nuclear ribonucleoprotein M): S575 down
- GPATCH8 (G-patch domain containing 8): S1009 down
- HNRNPLL (heterogeneous nuclear ribonucleoprotein L like): S68 down
- SIPA1L1 (signal induced proliferation associated 1 like 1): S1255 down
- EDC4 (enhancer of mRNA decapping 4): S729 down
- RBM15B (RNA binding motif protein 15B): S267 down
- SLC9A1 (solute carrier family 9 member A1): S693 down
- YIF1B (Yip1 interacting factor homolog B, membrane trafficking protein): T13 down
- CTTN (cortactin): S418 down
- EVL (Enah/Vasp-like): S354 down
- BCLAF1 (BCL2 associated transcription factor 1): S512 down
- TNS3 (tensin 3): T632 down
- MACF1 (microtubule actin crosslinking factor 1): S1367 down
- SURF6 (surfeit 6): S74 down
- HDGFL2 (HDGF like 2): S652 down
- PALLD (palladin, cytoskeletal associated protein): S893 down
- KANSL1 (KAT8 regulatory NSL complex subunit 1): S1045 down
- CELF1 (CUGBP Elav-like family member 1): S28 down
- KDM2A (lysine demethylase 2A): S558 down
- REXO4 (RNA exonuclease 4): S15 down
- DMXL2 (Dmx like 2): S473 down
- SH3GL1 (SH3 domain containing GRB2 like 1, endophilin A2): S288 down
- DNTTIP1 (deoxynucleotidyltransferase terminal interacting protein 1): S161 down
- HACD3 (3-hydroxyacyl-CoA dehydratase 3): S114 down
- STIM1 (stromal interaction molecule 1): S618 down
- CDC42EP3 (CDC42 effector protein 3): S100 down
- TRIP12 (thyroid hormone receptor interactor 12): S100 down
- SVIL (supervillin): S707 down
- TSEN2 (tRNA splicing endonuclease subunit 2): S215 down
- MYO9B (myosin IXB): S1935 down
- MAP7 (microtubule associated protein 7): S202 down
- ACIN1 (apoptotic chromatin condensation inducer 1): S838 down
- PYGO2 (pygopus family PHD finger 2): S97 down
- RAB8A (RAB8A, member RAS oncogene family): S185 down
- HECTD1 (HECT domain E3 ubiquitin protein ligase 1): S1384 down
- ZC3H13 (zinc finger CCCH-type containing 13): S1208 down
- MATR3 (matrin 3): S188 down
- SQSTM1 (sequestosome 1): S207 down
- MKI67 (marker of proliferation Ki-67): S357 down; S648 down
- DCP1B (decapping mRNA 1B): S147 down
- LRRFIP1 (LRR binding FLII interacting protein 1): S120 down
- PWP1 (PWP1 homolog, endonuclein): S50 down
- CSNK1D (casein kinase 1 delta): S331 down
- TPM3 (tropomyosin 3): S284 down
- NCOA5 (nuclear receptor coactivator 5): S126 down
- RAPGEF6 (Rap guanine nucleotide exchange factor 6): S1094 down
- PI4KB (phosphatidylinositol 4-kinase beta): S511 down
- LBR (lamin B receptor): S99 down
- TRIM56 (tripartite motif containing 56): T442 down
- MLF2 (myeloid leukemia factor 2): S238 down
- CEP170 (centrosomal protein 170): S359 down
- FLNB (filamin B): S983 down
- O15320: S635 down
- MACC1 (MET transcriptional regulator MACC1): S74 down
- GIGYF2 (GRB10 interacting GYF protein 2): S242 down
- NPM1 (nucleophosmin 1): S254 down; S254 down
- RGPD3 (RANBP2 like and GRIP domain containing 3): T800 down
- NUP160 (nucleoporin 160): S1157 down
- IGF2R (insulin like growth factor 2 receptor): S2409 down; S2484 down
- PRMT2IP (PRMT2 interacting protein): S586 down
- ARK2N (arkadia (RNF111) N-terminal like PKA signaling regulator 2N): S145 down
- TOP2B (DNA topoisomerase II beta): S1550 down
- AFF4 (ALF transcription elongation factor 4): S487 down
- NONO (non-POU domain containing octamer binding): T15 down
- HMGA1 (high mobility group AT-hook 1): S6 down
- PHLDB2 (pleckstrin homology like domain family B member 2): S242 down
- SMARCAL1 (SNF2 related chromatin remodeling annealing helicase 1): S112 down
- NDRG1 (N-myc downstream regulated 1): S330 down

Proteins with sites that go both ways (5):
- SRRM1 (serine and arginine repetitive matrix 1): S874 down; S560 up; S562 up
- SRRM2 (serine/arginine repetitive matrix 2): S924 down; S1975 up
- CNOT12 (CCR4-NOT transcription complex subunit 12): S494 up; S1385 down; S672 up
- AHNAK (AHNAK nucleoprotein): T4766 up; S135 down; S5099 down; S559 down; S570 up; S5763 down
- DSN1 (DSN1 component of MIS12 kinetochore complex): S81 up; S58 down
